Organism: Homo sapiens
Source: Harmonizome dataset CMAP Signatures of Differentially Expressed Genes for Small Molecules
Set type: small molecule perturbation
Association: gene-small molecule associations by differential expression of gene following small molecule perturbation
Measurement: gene expression by microarray

Increased expression (99):
ABO, ACRV1, ADORA1, ADRA1A, AGO4, BCL2, BORCS6, BST2, BTN3A1, CALD1, CCDC57, CCL5, CD84, CLEC7A, CLPS, COL1A1, COL6A2, CT62, CTIF, CYP1A1, CYP1B1, CYP2C8, CYP4F12, CYTH1, DCAF4,
DRD2, DUSP13B, ECM1, ETV1, FAM182B, FBXO24, FER1L4, FRMD1, FRMD8, GAD2, HERC3, HERC5, HIRA, HMGN5, HOXA1, HROB, HTR3A, IFI27, IFI6, IFIT1, IFITM1, IFNA17, IGKV3-20, IGL, IMPG2,
IRF9, ISG15, KRT2, LLPH, LMNB1, LRRFIP1, MEGF6, MELTF, MFGE8, MLXIP, MORN1, MR1, MST1, NFATC1, NFATC4, NKX2-5, NOS1AP, NR4A2, NR6A1, OAS1, OR7E24, PBX2, PBXIP1, PCDH11X, PCDHGC3,
PIK3IP1, PIP5K1A, PKD1, PML, POF1B, PPP2CB, PRSS2, RBM5, SERHL2, SERPINA1, SLC10A1, SLC17A4, SLC6A9, SMARCA1, SMG7-AS1, SPART, TACSTD2, TNFRSF25, TTC39A, TTLL3, TTLL7, UCHL1, VAMP1, VDR

Decreased expression (100):
ERO1B, KHDRBS3, SECTM1, OSMR, CCDC134, ZNF205, EDAR, CD79B, FLJ22184, PCDHA5, KCNN2, IL1RAPL2, A4GALT, SAMD9, MAPK10, POU3F2, DLK2, PDE6C, DPYS, HCN4, DOC2A, TPSG1, ZNF304, SETBP1, CDH18,
S100A7, PRKAA2, RNF2, LMTK2, ARHGEF6, HOXD11, GFI1, CDC42EP1, GABRB2, LYPLA2P1, DRD1, IL2, FSHB, CYP26A1, RAB3IL1, MEFV, ASAP1-IT1, PCDHB3, CD83, EXD3, ABCC2, SMARCD3, PRSS53, NCALD, ITIH2,
CLDN1, LGALS9, CNTNAP1, IFNA14, ANKRD2, DAAM2, ARR3, VEGFB, GAS2, ISL1, MGC2889, PAK6, JCAD, GABRD, TM4SF5, LAX1, DNMT3A, S100A9, LMTK1, BIRC7, FOXI1, BRINP2, ARC, KRT9, PITPNM1,
PMCHL1, HAMP, LRRTM2, PIPOX, CYP17A1, CES1, ACTA1, STEAP4, SCARA3, KLHL29, PICK1, A1CF, GPR39, CYP2W1, DAGLA, ZNF41, HOXC13, MBTD1, MSI1, DNASE1L2, ZIC3, GREB1L, RAI2, EGFL7, HOXC5

Set: CP-320650-01-4379
